Gene list: MYLK knockdown 96h HCC515
Species: Homo sapiens
Database: Enrichr library L1000 Kinase and GPCR Perturbations
Set type: genes differentially expressed after knockdown, knockout, mutation or overexpression of the named gene
Resource: https://clue.io/

Up-regulated or higher (300):
VHL TAS2R7 GFM1 RIPK4 CDK13 ACKR1 CEP83 PNMA2 KLHL1 ZNF142 NOP14 UFM1 ZNF81 PANK2 HCG4B DNAJC3 PPP1CA TIMM8A PAX3 ZNF816 IFNA14 NKX2-2 BCL2L11 FOXD3 LOC100507619
KDM4C HTR1E EEF1E1 CAPN10 MEAK7 LHX1 LOC100272228 NOP16 ARF5 NINJ1 ZSCAN5A NLE1 HBBP1 TMEM268 CC2D1A MYH15 TRPS1 SENP6 LILRP2 ZNF695 GYPA PTTG2 PVT1 FBXO4 MEOX2
UPK1A GYPE AGBL3 AP4S1 PDE6C PAGE4 GTF2A2 MRPL57 ZNF214 FAM168A GRM6 CUL2 SOX5 FARSA B3GALT1 SARDH MAGEB4 IL9 LIMA1 ROS1 ZC3H13 DNPEP RAD21L1 ELOB SERPINA6
SMR3A AGRP DNAAF5 KRT85 EWSR1 PCDH11X SGCB CDY1 RBM4B INSIG1 HES2 PCDHB6 ECE2 ZCCHC4 RAB3GAP2 TBC1D2 SNTB1 GCM2 GP5 SOHLH2 TXNDC9 UBP1 COPG1 NOL10 NOL6
WDR59 SUV39H2 AMOT TTK FKBP1A TAS2R9 PHC3 SLC29A3 CNR2 CAMK1G UBE2D2 ASMT OGG1 CDC25C CNOT2 AP4E1 IQSEC3 ZNF215 OR2B2 RALGPS1 TFB1M H4C4 LIMK1 MTMR7 ZNF197
RARS2 ZFP30 ZNF623 GTPBP10 CENPT PRDM9 INTS13 PLXNA1 MYO7A NSUN7 HJURP STIMATE CTAGE1 PPARG FASTKD3 EXOC2 EHD3 TRPC5 PLA2G10 ADAM18 PPEF2 GALR1 RNASE3 AGO1 RADX
HOXB5 TIGD6 C2CD2L CDH12 CATR1 KIAA0408 NIPSNAP3B SPATA31F2P DCTPP1 SPACA1 BCR SKIC3 OR2W1 DNAJC16 SOD3 USP49 KRT35 HMG20B LZTR1 PCDHA2 SKP2 ZNF702P TMEM39A PDS5A IKBKE
RREB1 TUBGCP5 PLPPR3 SPICE1 SLC25A16 ZNF355P HRH4 CACNA1G ANGEL2 NPBWR2 POLR1F SCLY RAD23A NUP160 ATP2B3 GID4 DOCK5 TNP2 MAPKAPK5-AS1 QTMAN MPZ RGS16 ESRRB LOC100287590 CHML
BMP8B CLCC1 TXLNG BORA NDUFAF5 RPS14 ZFP64 MRTFA ADGRL1 SSX7 ELAC1 TTTY2 MCF2L SMIM2 RNF185 RPS6KB1 FASN GK2 EIF1B PGAP3 TOR3A CFAP43 NPRL3 MACO1 ANKRD34C
SMG7-AS1 LPCAT4 ANKMY1 FXN PPP4R4 C14orf93 RAPGEFL1 GTF3C5 GABRR2 SFSWAP NOL9 RAB9BP1 H3C6 EDRF1 SMG6 NKAPD1 EXOG WRNIP1 ACO1 RC3H2 RUBCN MSH4 MOS PHIP RLN1
INVS ALG13 WDHD1 OCLM EI24 HDGFL3 EPB41L2 BICRA RHAG ACACA RBM34 BMP5 RWDD3 ATP8A2 MYO16 LAMC3 GP6 LAMA4 PSMD9 DKFZP434C153 NRDE2 PMCHL1 TRPM1 CHRNB3 MMP27
ZNF234 VAMP4 ADAM3A IL19 SLC30A10 INSL3 TAAR3P CBLC ENTPD3 PARPBP NTNG1 TXNL4B SRGAP3 MTO1 MUL1 GRM5 SIAH1 RNF32 TIE1 CDK8 ZNF480 DNAJA3 DSCR4 EBLN2 FKBP15

Down-regulated or lower (300):
SOX21, FBXW7, B9D2, USP14, DRC4, PAGR1, KCNB2, TNR, GTF2H3, UCP3, APLP1, MATN4, GLRA1, MYL7, GDPD3, ARAF, CYB561, SMAD6, DYRK1A, KRT7, KCNQ4, RPL23AP53, H2AP, TEDAR, NPTX2,
GABRA5, ZNF358, EMX1, MOSPD3, ETFDH, MED20, SDC1, DCUN1D4, SLC14A2, MED27, SIRT3, PML, NXT1, MNMIP1, GDF2, PFKFB1, FAM174B, TNFRSF10C, IRGC, MACROH2A1, KRT18, YKT6, HPCA, NECTIN1, NTN1,
ACE, ARPP19, SNU13, JMJD6, VGLL4, EDC3, NDUFA9, MKRN7P, ULBP2, TBC1D2B, INE1, GDF5, TUB, RNASE1, GIMAP6, FGF18, PJA1, SLC38A12, PORCN, GPR173, ASB4, GNLY, ADCYAP1R1, CCDC40, NABP2,
PFKM, TCHH, VAPB, OSBPL7, CFAP70, SRSF7, CSN3, RAB5A, MOCS3, RBBP6, KCNC1, CYP3A4, CALU, DENND1B, BAIAP2, ATF7, BDH2, RNF34, SMPD1, MED16, DIABLO, RIN3, LGALS4, SZRD1, DBH,
FMO4, CLIC1, FGD1, TUBA1A, AMBRA1, ITGA7, CCDC57, OTOF, CEBPB, VPS45, GRK1, ADAM20, RGL2, NOL3, NAGLU, TBX1, GH1, SARS1, ZKSCAN3, MED13, CD44, SRC, NETO2, GRB10, SRF,
AFDN, MAFK, TIMP1, DHRS9, CHCHD3, GJA8, DCHS2, RPS15, EML1, HCRTR1, CWF19L1, CLCN1, DRC11, MAPK8IP1, GAST, GPR161, GLYR1, TYW2, NFKBIL1, TMEFF1, MAEA, ERBB3, CBX2, SERPINE1, CEP41,
CRYBA2, CLDN4, PIAS3, FRS3, CENPB, OR12D2, CNGB3, AMIGO2, CEP170, NDUFA13, RGCC, SLC6A2, PLIN2, WDR25, EFNA2, VPS53, SSX2IP, ARID4B, MBP, PSENEN, SH2B1, CTR9, KRT38, IER3, INPP1,
PXN, PPP1R37, KANK3, NDUFA5, ITPKB, ZNF208, EXTL1, SLC7A8, LLPH, PSD4, ITGA2, POLR3D, CCDC70, HARS2, APBA1, PDE1C, ABCC1, MIS12, ALDH2, WTAP, TXNIP, ZNF324B, MGC2752, NUP88, TCF15,
PNPLA6, FOXN1, CFAP298, TUBB2A, GPRC5B, ATP6V1D, TIMM22, PRDM8, CALCOCO1, TNFAIP6, SLC18A3, GOLGA8G, RERE, POU3F3, HDAC3, COL8A1, PLA2G2F, POFUT2, TRAF6, EXT2, FGF23, PRDM16, NGF, LZTFL1, CLDN18,
NR1D2, TNFRSF10D, ZNF576, EFNA3, SH3PXD2A, WLS, CCDC106, POLDIP3, TRIM46, TMEM87A, HTR3B, HNF4A, FKBP8, SPTAN1, ZKSCAN4, IL36R, TTLL7, RCN3, N4BP2L1, IFNA10, ABHD8, PPP2R1A, EPB41L5, PLCG1, PPM1D,
CCNT1, P2RX6, AGFG2, RSPH6A, TBK1, C13ORF41, NUCB2, EGFR, SNRNP70, CFAP410, RARG, IFRD2, RPAP1, NXF1, NNAT, PLEC, ZNRF4, POLA1, GNRH2, HLA-DMA, RIC8B, DMBT1, WDR19, ALX3, TMOD3,
TIMM10B, STAP2, NUPR1, BAG5, HSPA13, PLAAT3, MTNAP1, ZDHHC6, RPL39L, RUNX2, SLC25A30, PLEKHA5, HGFAC, GATA3, ERN1, TESK1, SLC17A4, DDAH1, TSPAN12, VIM, MTHFD1, ART4, TCP10L3, A1CF, ZNF8
